Organism: Homo sapiens
Source: Harmonizome dataset NIBR DRUG-seq U2OS MoA Box Gene Expression Profiles
Set type: drug perturbation
Association: gene-drug perturbation associations by differential expression of gene following drug perturbation
Measurement: gene expression by RNA-seq

Increased expression (18):
RPS3, APRT, RPS15A, GPS1, CSNK1E, LGALS1, GAPDH, TUBB, RPS9, COX6B1, NOC4L, COX6A1, RPL18, MRPL14, PSMD12, RPL8, COX5B, ZNF384

Decreased expression (1):
- RETREG3 (reticulophagy regulator family member 3)

Gene list: AD-51-ZE47_0.01uM
Dose=0.01uM, Sulpiride, Dopamine D2 Antagonists;Carbonic Anhydrase Type VII Inhibitors targeting CA7, CA12, DRD2 (Novartis, 5355)
Link: https://pubchem.ncbi.nlm.nih.gov/compound/5355
